Organism: Homo sapiens
Source: Enrichr library LINCS L1000 Chem Pert
Set type: genes differentially expressed after treatment with a drug or compound
Resource: https://clue.io/

Up-regulated or higher (35):
- GADD45A (growth arrest and DNA damage inducible alpha)
- IGHM (immunoglobulin heavy constant mu)
- CAPRIN1 (cell cycle associated protein 1)
- MNAT1 (MNAT1 component of CDK activating kinase)
- NREP (neuronal regeneration related protein)
- POLD4 (DNA polymerase delta 4, accessory subunit)
- FRS3 (fibroblast growth factor receptor substrate 3)
- CRY2 (cryptochrome circadian regulator 2)
- BBLN (bublin coiled coil protein)
- HSP90B1 (heat shock protein 90 beta family member 1)
- MELK (maternal embryonic leucine zipper kinase)
- AMZ2 (archaelysin family metallopeptidase 2)
- SYNGR3 (synaptogyrin 3)
- DICER1 (dicer 1, ribonuclease III)
- TBC1D1 (TBC1 domain family member 1)
- WASHC3 (WASH complex subunit 3)
- ENSA (endosulfine alpha)
- HSPH1 (heat shock protein family H (Hsp110) member 1)
- CNTN1 (contactin 1)
- DLX5 (distal-less homeobox 5)
- NPBWR2 (neuropeptides B and W receptor 2)
- PMP22 (peripheral myelin protein 22)
- CRTC3 (CREB regulated transcription coactivator 3)
- CHST5 (carbohydrate sulfotransferase 5)
- CCDC144A (coiled-coil domain containing 144A)
- PTK2B (protein tyrosine kinase 2 beta)
- MAIP1 (matrix AAA peptidase interacting protein 1)
- CCL25 (C-C motif chemokine ligand 25)
- ACP1 (acid phosphatase 1)
- AASS (aminoadipate-semialdehyde synthase)
- NR2F6 (nuclear receptor subfamily 2 group F member 6)
- EPS8 (EGFR pathway substrate 8, signaling adaptor)
- PLS1 (plastin 1)
- ATP11B (ATPase phospholipid transporting 11B (putative))
- RPA2 (replication protein A2)

Down-regulated or lower (7):
- LINC01565 (long independently transcribed non-coding RNA 1565)
- DHRS2 (dehydrogenase/reductase 2)
- ELF5 (E74 like ETS transcription factor 5)
- LSR (lipolysis stimulated lipoprotein receptor)
- HROB (homologous recombination factor with OB-fold)
- GFI1B (growth factor independent 1B transcriptional repressor)
- EGFR (epidermal growth factor receptor)

Set: CPC006 A375 6H-ski ii-40.0
